Organism: Homo sapiens
Source: Harmonizome dataset LINCS L1000 CMAP CRISPR Knockout Consensus Signatures
Set type: gene perturbation
Association: gene-gene associations by differential expression of gene A following perturbation of gene B
Measurement: gene expression by L1000 assay

Increased expression (249):
MYH10, KCNJ16, CLIC3, MBOAT7, TGM2, GALNT14, EIF1AY, ABLIM1, S100A8, NEDD9, KDM5D, SEC14L1, GPRC5A, IKBKE, MSLN, VLDLR, SIK1, PCCB, FASN, PLK1, ALCAM, P3H2, ADGRG6, PKP4, SFTPD,
ID1, LRP4, UPK1B, RGS5, MYH11, S100A9, CDH6, HSP90B2P, HOPX, CBS, LGALS13, MEIS1, FEZ1, HMGCS1, SRGN, TARBP1, AQP3, NPY1R, SPARC, NXN, ITGA3, RAI14, ZMYM2, PBX1, RPS4Y1,
IRS2, SORL1, SNCA, PRF1, PDE4D, PTDSS1, TBC1D31, MMP7, SLC16A4, IGLL1, SLPI, LGR5, STC1, SMYD3, ALDH7A1, RPIA, GPX2, SCGB1A1, UBE2L6, MACF1, PFKFB3, LIG1, KRT18, LIMCH1, LTBP2,
AMIGO2, YLPM1, ANP32E, ODC1, FERMT1, S100A7, GYPC, C3, PNMA2, ALDH3A1, AFF1, APOD, MSMB, NKG7, LAPTM4B, MAGEA3, EHD3, FCN3, TNNC1, TIMM17B, ANOS1, UCK2, BGN, ALDH3B1, ZNF185,
RCAN1, GALC, PRAME, LAMB1, ADAMTS1, CDC25B, PIAS3, TFPI2, TRIM29, ABCF1, SPOCK2, LAMA5, CACNA1D, HSPB8, LBH, SLC1A5, SLCO1B3, MUC4, C7, KCNJ15, GPX3, MUC16, MAL, XCL1, CYB5A,
VIM, SERPINE2, AOX1, PDZK1, NCAPD2, TBX2, CHAC1, PRKD3, FXYD5, CENPE, ACLY, AXL, HDAC9, PRKCA, DZANK1, WFDC1, SLC7A1, GRB7, PLAT, PSMB9, MAGEA4, EEF1A2, RHOBTB1, APOL1, BAG3,
TASP1, AEBP1, LGALS1, IER3, SORBS3, FJX1, SLAMF1, LRP2, VCAN, SFTPC, DDX3Y, KAT7, ALDH1A1, PSMB8, SYNE2, NOTCH2, NNMT, NR0B1, KIF13B, PDGFA, CXCL9, EPS8L2, FLRT3, SRC, BASP1,
CAD, TJP2, RARRES1, MTMR11, DAP, MNAT1, PDZD2, TM4SF1, SMARCD2, NDNF, BABAM2, NPR3, PODXL, NIT2, SLC7A5, NEBL, ADAM19, TNFSF10, MAP3K5, ERMP1, CCL5, TSEN34, AGTR1, EDAR, BCR,
ANXA1, AKR1C3, BCAT2, KLRK1, DDIT4, TDP1, TUBA1A, PTCH1, JAK1, SLC23A2, PLCB1, DNAAF5, SLC17A3, IRAG2, SERPINB6, MLLT3, POLD1, SLC2A4RG, ECM1, GNAS, CNDP2, SPOCK1, LEF1, VCP, VWF,
AUNIP, LASP1, GOLGA8H, EXT1, RFNG, HSD17B11, GSTM3, AQP1, PROM1, RRBP1, BHLHE41, RELA, TGFA, CXCL8, PPM1G, SF3B3, LTA4H, GRWD1, EPS8L1, NME4, FZD2, NTS, PLCB4, AKR7A2

Decreased expression (250):
CA2 SELENOP XIC CHI3L1 F13A1 LSM5 RTN2 MMP9 CGRRF1 H1-0 GARS1 GNA11 ZNF91 HPGD CPE MAFB LTF ENPP2 AZGP1 SCG5 PRDX2 CXCL13 NUSAP1 ITGA6 CKS2
GOLM1 ANPEP PLA2G2A PEG3 SLC26A3 RNASE1 COL6A1 SLC25A46 ADAMTS5 DSE COL6A2 CAB39 CPVL NCK1 HLA-DQA1 PDP1 TUBB2A PLIN2 GPNMB PDLIM4 ARG1 NDP RNF167 ARMC1 SDC2
OLFM4 NEAT1 EIF1AX NIBAN1 ERGIC2 ALOX5 IFNGR1 EXOC5 ITGAM LGALS3 FCGBP CCL20 TIMP3 NUPR1 PTGER3 INSR REEP1 OLFML2B MAF SPINK1 ITPR1 MS4A4A TMEM45A RETREG1 ZG16
PSD3 PLPP3 GSN SLC43A3 COL6A3 ABHD3 TPM4 PDPK1 APOB PGAM1 C1orf54 FAM110B AIF1 DENND4C ASS1 IQGAP2 SGCE EMP1 SNAI2 CCNC MPPED2 SC5D MAGT1 TSPYL5 FGF13
APOA1 G0S2 CLIC2 SST MMD IGFBP5 SPTSSA ZBTB18 COX7B RUFY3 RPL26L1 DHRS2 CITED2 SLC16A1 LST1 ZNF423 SCAMP1 CAPZA2 ESR1 CCL13 RTL8C CD209 TBC1D9 TNC CILP
C1QA MFAP5 LITAF GALNT6 HNMT LSP1 LYPLA1 SMAD4 TSPAN6 MAN1A1 MYBPC1 TMEM70 CLDND1 TMT1A NDFIP1 SLC26A2 KLF7 FLVCR2 CSNK1A1 WSB1 LYRM2 SLC1A3 UGCG MMP8 PCP4
KDM6A CNIH1 CCL14 H2BC5 IFI6 ZFPM2 PNMA1 PPP2R3C FMOD PRKCB HOXC6 DPT EPHX1 DLK1 ATG5 TMSB15A YIPF6 MMP1 DNAJB9 SOWAHC MARCKS GGH CTSH COL3A1 MARCHF7
VGLL4 CDC37L1 ELL2 ORC4 RNFT1 TPST2 RRAGD SLC7A8 YIPF5 FKBP5 CLDN8 TRAM1 RGL1 IFRD2 PITX3 CDA CCL8 MDM2 REL CXCL12 MAN2A1 MKNK1 MAPK6 TNFAIP8 NIT1
CD52 RCBTB2 SOD2 CADM1 NPY MMP3 TREM2 ZNF430 SRSF1 SGPP1 PCSK5 HACD3 LY96 ATP5PF RPS6KA5 FIS1 CRK CCNG2 ADH1C MTUS1 TANK ATP11B WASL IL7 APLP2
PLBD1 GOT1 CHI3L2 TMEM176B MAB21L1 TYMS TMEM87A PTGES ATF3 GATM SRSF10 NDN LUM PSMA6 ATP5MJ MCTS1 TEX10 FGL2 PTER F2RL1 CTSK FBXW7 TMEM126B ZWILCH FUT8

Set: EPHA4
EPH receptor A4. This gene belongs to the ephrin receptor subfamily of the protein-tyrosine kinase family. EPH and EPH-related receptors have been implicated in mediating developmental events, particularly in the nervous system. Receptors in the EPH subfamily typically have a single kinase domain and an extracellular region containing a Cys-rich domain and 2 fibronectin type III repeats. The ephrin receptors are divided into 2 groups based on the similarity of their extracellular domain sequences and their affinities for binding ephrin-A and ephrin-B ligands. Multiple transcript variants encoding different isoforms have been found for this gene. [provided by RefSeq, Jan 2015] (NCBI Entrez Gene Database, 2043)
Link: https://ncbi.nlm.nih.gov/gene/2043
